Organism: Homo sapiens
Source: Harmonizome dataset CMAP Signatures of Differentially Expressed Genes for Small Molecules
Set type: small molecule perturbation
Association: gene-small molecule associations by differential expression of gene following small molecule perturbation
Measurement: gene expression by microarray

Increased expression (98):
TUFT1, EPAS1, MXRA7, RUNDC3B, SYBU, ACSBG1, PIK3CD, CSRP2, TBC1D2, FADS3, SORBS1, ALDOC, GLDC, DNAJB5, GRK5, STON1, CXADR, RGL1, DPYSL4, STXBP1, SOX9, TRIM3, GEM, RTN2, PBXIP1,
MMD, SH3GL3, ZCCHC24, PDE4DIP, LZTS3, IFI6, CACNB4, JAKMIP2, EFNB3, SLC17A7, DPF1, SAT1, GLRX, CYP46A1, FSCN1, FN1, DHRS2, ZNF10, PMEL, GRAMD1C, BAIAP3, HSD17B11, ARMCX2, SYT11, WIPI1,
GTF2B, CRISPLD2, CORO1A, ZDHHC11, HEY1, PAIP2B, ADM, IFI27, CDKN2D, FKBP1B, TXNIP, SERPINI1, PKNOX2, EPOR, LIMA1, CLGN, RAI2, AHNAK2, TPMT, MUC3B, MLF1, MAPRE2, DNAI7, NXN, SLC1A1,
KIF5C, SIRT4, TRAFD1, RGS2, CEP112, PRPH, EFNA3, SLC26A2, ITM2C, PADI3, SERPINB9, ARID3B, DNAJC12, FYN, UNC119, SELENOP, MAPK8IP1, KIF21B, ST3GAL5, ANG, ZNF204P, RPL3L, CYLD

Decreased expression (100):
- EGR3 (early growth response 3)
- SLC35F2 (solute carrier family 35 member F2)
- LMNB1 (lamin B1)
- LUC7L2 (LUC7 like 2, pre-mRNA splicing factor)
- NFKB1 (nuclear factor kappa B subunit 1)
- TSKU (tsukushi, small leucine rich proteoglycan)
- STC2 (stanniocalcin 2)
- GABPB1 (GA binding protein transcription factor subunit beta 1)
- POGK (pogo transposable element derived with KRAB domain)
- XBP1 (X-box binding protein 1)
- CHMP6 (charged multivesicular body protein 6)
- IRS1 (insulin receptor substrate 1)
- GATA3 (GATA binding protein 3)
- ZNF574 (zinc finger protein 574)
- TRMT2A (tRNA methyltransferase 2A)
- EOGT (EGF domain specific O-linked N-acetylglucosamine transferase)
- RASGRP1 (RAS guanyl releasing protein 1)
- SARS2 (seryl-tRNA synthetase 2, mitochondrial)
- BANP (BTG3 associated nuclear protein)
- TRIM8 (tripartite motif containing 8)
- ZNF675 (zinc finger protein 675)
- AP5S1 (adaptor related protein complex 5 subunit sigma 1)
- POLR3D (RNA polymerase III subunit D)
- OPA3 (outer mitochondrial membrane lipid metabolism regulator OPA3)
- ZC3H4 (zinc finger CCCH-type containing 4)
- NRIP1 (nuclear receptor interacting protein 1)
- P2RY6 (pyrimidinergic receptor P2Y6)
- KIAA0753 (KIAA0753)
- EFNA1 (ephrin A1)
- VPS54 (VPS54 subunit of GARP complex)
- AEN (apoptosis enhancing nuclease)
- ZNF787 (zinc finger protein 787)
- TRPS1 (transcriptional repressor GATA binding 1)
- KBTBD4 (kelch repeat and BTB domain containing 4)
- TRIM16 (tripartite motif containing 16)
- PPAN (peter pan homolog)
- ZNF692 (zinc finger protein 692)
- WDR76 (WD repeat domain 76)
- SHARPIN (SHANK associated RH domain interactor)
- GTF2H3 (general transcription factor IIH subunit 3)
- SUZ12P1 (SUZ12 pseudogene 1)
- CBFA2T3 (CBFA2/RUNX1 partner transcriptional co-repressor 3)
- ACKR3 (atypical chemokine receptor 3)
- FAS (Fas cell surface death receptor)
- BRINP3 (BMP/retinoic acid inducible neural specific 3)
- ZHX2 (zinc fingers and homeoboxes 2)
- KEAP1 (kelch like ECH associated protein 1)
- RBM23 (RNA binding motif protein 23)
- MEPCE (methylphosphate capping enzyme)
- INHBB (inhibin subunit beta B)
- FOXA1 (forkhead box A1)
- RIPK1 (receptor interacting serine/threonine kinase 1)
- COA7 (cytochrome c oxidase assembly factor 7)
- LY6G5C (lymphocyte antigen 6 family member G5C)
- MSL1 (MSL complex subunit 1)
- SFMBT1 (Scm like with four mbt domains 1)
- ZIC1 (Zic family zinc finger 1)
- TRMT2B (tRNA methyltransferase 2B)
- GTF2I (general transcription factor IIi)
- NALF2 (NALCN channel auxiliary factor 2)
- ARHGEF16 (Rho guanine nucleotide exchange factor 16)
- TRIB3 (tribbles pseudokinase 3)
- ACTMAP (actin maturation protease)
- KAT2A (lysine acetyltransferase 2A)
- TIMM50 (translocase of inner mitochondrial membrane 50)
- ADGRA3 (adhesion G protein-coupled receptor A3)
- COIL (coilin)
- EVPL (envoplakin)
- IRX5 (iroquois homeobox 5)
- DKK1 (dickkopf Wnt signaling pathway inhibitor 1)
- SH2D4A (SH2 domain containing 4A)
- CCND1 (cyclin D1)
- SREK1 (splicing regulatory glutamic acid and lysine rich protein 1)
- MRM1 (mitochondrial rRNA methyltransferase 1)
- ZNF652 (zinc finger protein 652)
- TMEM268 (transmembrane protein 268)
- MYD88 (MYD88 innate immune signal transduction adaptor)
- LRRC8D (leucine rich repeat containing 8 VRAC subunit D)
- DNAJC7 (DnaJ heat shock protein family (Hsp40) member C7)
- GRWD1 (glutamate rich WD repeat containing 1)
- SBNO2 (strawberry notch homolog 2)
- SMG9 (SMG9 nonsense mediated mRNA decay factor)
- CTCF (CCCTC-binding factor)
- LRFN4 (leucine rich repeat and fibronectin type III domain containing 4)
- ZBED1 (zinc finger BED-type containing 1)
- GTF2IRD1 (GTF2I repeat domain containing 1)
- ADNP (activity dependent neuroprotector homeobox)
- LPAR2 (lysophosphatidic acid receptor 2)
- YJU2 (YJU2 splicing factor homolog)
- AMIGO2 (adhesion molecule with Ig like domain 2)
- KCNN4 (potassium calcium-activated channel subfamily N member 4)
- YAP1 (Yes1 associated transcriptional regulator)
- ZNF668 (zinc finger protein 668)
- FJX1 (four-jointed box kinase 1)
- TLCD3A (TLC domain containing 3A)
- MYC (MYC proto-oncogene, bHLH transcription factor)
- MCM9 (minichromosome maintenance 9 homologous recombination repair factor)
- METTL8 (methyltransferase 8, tRNA N3-cytidine)
- FAIM (Fas apoptotic inhibitory molecule)
- DHRS3 (dehydrogenase/reductase 3)

Gene set: trichostatin A-5987
